NSUN4
Homo sapiens, CM4AI KOLF21J CRISPRi Gene Perturbation Atlas, Harmonizome

Up-regulated genes (243):
ABCG5, ABL1, ACOT4, ACOT9, ADA, ADTRP, AJM1, ALAS2, ALOX15B, ANKRD2, ANKRD55, APOC2, ASB17, ATOH1, B3GLCT, BIN2, BOLL, BRAP, BRICD5, C17orf78, C1QTNF9, C2orf66, CACNA1S, CADM3, CCDC157,
CCDC166, CCL27, CCN5, CCR3, CD226, CDC37L1, CDH17, CEACAM8, CELA3B, CFAP45, CIMIP4, CLK3, CLXN, CNTNAP4, CTSS, CX3CR1, CYP8B1, CYSLTR1, DERPC, DHX15, DIRAS2, DNAH10, DOK7, DPEP2, DPH5,
ECM1, EDN1, ELL3, ELOVL3, ELP4, EPCIP, EPS8L2, EXTL1, F13A1, FAM163A, FAM180A, FAM228A, FAM90A26, FER1L6, FGD2, FGF10, FGF17, FIMP1, FOXI3, FOXJ1, FOXN4, FRMPD2, FUT4, GABRA2, GAD1,
GALP, GALR3, GDA, GGT5, GIPC2, GJB1, GLRA3, GOLGA6B, GPR135, GPR162, GPR83, GTF2A1L, GTF2IRD1, HCK, HGD, HK3, HLA-G, HMX2, HSPB1, IFNE, IFNK, IL22RA1, IRX1, KCNE4, KCNMB3,
KLHL8, KNCN, KRT222, LAMA4, LCT, LIPF, LMNTD1, LOC122539214, LOC128125816, LRRC15, LRRC19, LRRC73, LRRK2, LY6K, MAGIX, MAP3K19, MAP3K7CL, MED27, MGP, MMP10, MPIG6B, MRTFB, MS4A4E, MST1R, MT1E,
MUC5B, MYB, MYH13, MYO1A, MYO1G, MYOM3, MYRIP, MZB1, NFKBIL1, NIBAN2, NMUR2, NPFF, NPNT, NPY2R, NRXN1, NTRK1, OR2A1, OR52E5, OR52N1, OR56B2, PAFAH1B1, PAK1, PATE2, PAX4, PAX8,
PGAM4, PGK1, PHACTR3, PI15, PLA2G5, PLAAT4, PLGLB1, PLGLB2, PLIN4, POLR1C, PRKAB2, PRNP, PRSS56, PRSS57, PSORS1C1, PTGER2, RGS7, RHCG, RIPPLY2, RNF183, RNF4, RPS6KA2, SBSN, SCIN, SCMH1,
SCN10A, SCYL3, SDS, SERPINA10, SERPINB7, SERTM2, SFRP4, SH2D7, SHE, SIL1, SIM1, SIRPB2, SLC17A7, SLC26A4, SLC38A8, SNX30, SOWAHD, SPMIP9, SRL, STARD6, STING1, STKLD1, SUPT4H1, TAS2R40, TBC1D21,
TCF23, TFAP4, TLR1, TLR8, TMEM200C, TMEM235, TMIE, TMIGD1, TMPRSS15, TNFRSF21, TNIP3, TOP3A, TPSD1, TRIM74, TRPM5, TTC36, TUFM, UACA, UBIAD1, UBR7, USP50, UTS2, VASH2, VSX2, VWDE,
WASF3, WDR37, WDR62, WNT8B, YIPF7, YPEL4, ZAP70, ZBED6, ZBED8, ZC2HC1C, ZFP2, ZFR, ZNF324B, ZNF593OS, ZNF726, ZP2, ZSCAN18, ZSWIM2
